Organism: Homo sapiens
Source: Enrichr library LINCS L1000 Chem Pert
Set type: genes differentially expressed after treatment with a drug or compound
Resource: https://clue.io/

Up-regulated or higher (236):
ABCA1, ABHD4, ABI1, ACSL1, ADM, AIM2, AKR1C1, AKR1C2, ALAS2, ANKRD12, AP1G1, ARID4B, ARMCX3, ASNS, ATF3, ATF4, ATP2B1, ATP6V1C1, ATP6V1E1, ATP6V1G1, AVPI1, BACH1, BBX, BLVRB, BNIP3L,
BPGM, BTG1, CA1, CADM1, CBR3, CCL18, CD163, CD55, CDKN1A, CEMIP2, CHAC1, CHIC2, CIDEC, CLEC3B, CLIP1, COL11A1, COL2A1, CREB5, CREM, CRYAB, CTH, CTSL, CYB5R1, CYLD, CYP1B1,
CYTH1, DDIT3, DDIT4, DNAJB1, DNAJB2, DNAJB4, DNAJB9, DNAJC6, DSC2, DSE, DUSP1, DUSP14, DUSP5, EGR1, EIF2AK3, ELL2, EMC3, EPHA3, EPHX1, ETS1, F13A1, FAM13B, FHL2, FOS, FOSL1,
FOSL2, FOXC1, FOXD1, GABARAPL1, GADD45A, GADD45B, GEM, GLA, GLRX, GLS, GNLY, GNPDA1, GPM6B, GPR137B, GPRC5A, GRB10, GULP1, H1-2, H2BC4, H4C8, HBB, HBD, HBEGF, HBP1, HERPUD1,
HMOX1, HPSE, HSPA13, HSPA2, HSPA6, HSPB8, ID2, IDS, IER2, IFRD1, IGF2R, INHBA, INSIG1, ISG20, ITCH, JAG1, JUNB, KCNK1, KDM7A, KLF10, KLF9, KLHL21, KLHL24, KRT14, KRT17,
KRT6A, KRT6B, KYNU, LAMA3, LAMB3, LAMC2, LGALS8, LIN37, MAFF, MAP1LC3B, MCOLN1, ME1, MIR22HG, MKRN1, MMP1, MPP1, MXI1, NCOA3, NEDD4L, NEU1, NFAT5, NFIL3, NIBAN1, NMRK1, NPC1,
NPL, NTRK2, OGA, OLR1, OSBPL1A, OSBPL8, OSER1, P4HA2, PEA15, PERP, PHLDA1, PICALM, PLAU, PLAUR, PMAIP1, PPP1R15A, PROM1, PSAP, PTHLH, RAB8B, RAB9A, RAD9A, RB1CC1, RBP4, RHOQ,
RIOK3, RIT1, RND1, RND3, RNF13, RNMT, RRAGC, RRAGD, RSRC2, RYBP, S100A2, S100A9, SAT1, SEC24A, SECISBP2L, SERINC1, SERPINB5, SFN, SIK3, SLC25A36, SLC2A3, SLC30A1, SLC31A2, SLC3A2, SLC5A3,
SLC7A11, SLPI, SOWAHC, SPAG9, SPEN, SPTLC2, STK17A, STX4, TBC1D15, TES, TFPI, TMBIM1, TNPO1, TRIB1, TUBB2A, TUFT1, TXNIP, TXNL4B, UBE2B, UBE2H, UBXN4, UBXN7, UFD1, UGCG, UPP1,
WIF1, WIPI1, WIPI2, WSB1, YPEL5, ZBTB43, ZC3H15, ZNF165, ZNF274, ZNF292, ZNF331

Down-regulated or lower (136):
RRS1, PLCB3, RGCC, CCND1, SOX4, MCM6, IMPDH2, FABP5, CHI3L1, TIAM1, PLEKHJ1, CAD, PUF60, PYCARD, TFDP1, HMGCS2, LMNB2, SERPINA1, CCNB2, TST, TOX, FEN1, MTHFD1, NPM3, MRPL12,
NRIP1, FABP1, LGALS4, AHCY, CD44, SUV39H1, RRM2, DUT, LOXL1, PRDX4, EFEMP1, MYB, KIF20A, MRPS35, PCLAF, CEACAM1, GBP1, RFC3, HMGB3, POLE2, IPO5, SPARC, NFIB, RUVBL1, CA12,
PAICS, SLC4A4, CDKN2A, HADH, TYMS, MXRA5, DPYD, CCNG1, SMYD2, DNPH1, TNFRSF21, RPL22, LMNB1, PTTG1, TOP2A, RARRES1, CA9, ACSL5, TPPP3, SORD, PGM1, TIMM13, ADD3, CCNF, PAFAH1B3,
TSPAN8, ICMT, COL1A2, ACTG2, MRPL3, GINS1, MCM2, BHLHE41, NME1, PODXL, SORL1, MCM3, HOPX, IGFBP7, TRAP1, LGALS3BP, SYNCRIP, MAD2L1, TIMM9, RPIA, BDH1, GRWD1, SUCLG2, LIG1, UBE2C,
C3, UNG, SERPINE2, C2CD5, TRIP13, COX11, NR2F1, SRM, CDK1, LGR5, ERBB2, ARHGDIB, ANP32A, NHP2, FERMT1, CCNA2, FAR2, COG2, TUBA1A, FBL, MCM4, TNS3, SKP2, KCTD12, PRKDC,
FCGBP, PXMP2, PPA2, XIST, B3GNT1, MTARC1, C1QBP, BCAT2, TRIM14, DLGAP5, ATP5F1D

Gene list: LJP005 HT29 24H-withaferin-a-10
